Set: Detecting Preventing Gene-Level Tubo GSE60648 1
Species: Mus musculus
Database: Enrichr library RNAseq Automatic GEO Signatures Mouse
Study: GSE60648
Set type: genes differentially expressed between conditions of a GEO RNA-seq study

Up-regulated or higher (250):
Aqp5, Lrrc1, Nolc1, Deptor, Acat2, Zmat3, Srcap, Arhgef28, Npas3, Palmd, Spaar, Dnai2, Rbmx, Gm17174, Fam174b, Mrps6, Lepr, Ptprg, Dhx38, Cma1, Pgbd5, Slc37a2, Ahctf1, Tef, Galr2,
Spryd4, Skint2, Tm7sf2, Slc5a3, Rrn3, Aen, Homer3, Acsbg3, Vps11, Shisa2, Dnm3, Gm26992, Myo5c, Card6, Mef2c, Anxa11, B3galt5, Dock8, Gpn3, H2ac1, Ppp1r10, Vps51, Cse1l, Ramp2, Ermard,
Fam216a, Pros1, Psrc1, Epop, Bmp6, Fbxl7, Dnah9, Trpm7, Ctsf, 2310022A10Rik, Ca6, Polk, Cdhr4, Csmd1, RP23-414I24.11, Dck, Ank, Papln, Slco4a1, Noct, Smo, Homer2, Vegfb, Gtf3c1, Sema3d,
Pold1, Ccdc15, Gm20661, Zfp692, Scoc, Ssc5d, Myo1g, Cep57, Ccng1, Kifc5b, Rrp12, Fmo1, Cad, Ctc1, Wfdc18, Ahsg, Coprs, Matn2, Nme4, Trp53inp1, Myo5a, Trim2, Marveld3, Aga, Trpm3,
Ltc4s, Cdh19, Mybbp1a, Slc5a9, Zfp781b, Mcam, Nhlrc2, Pgam1-ps2, Pdp2, Kng2, Pprc1, Chrm3, Msh6, Sgip1, Ei24, Zbtb47, Scara5, Tspan13, Rrp36, Hs3st1, Snx15, Rela, H2aj, Rpa1, Gas2l3,
Dusp6, Kdm2a, Kdm3a, Trub1, Gtse1, Vps36, Hoatz, Rps27l, Clpp, Col15a1, Unc5c, GM28046, Lsm2, Pbx3, Cd200, Pitpnm2, Ccl25, Tmem97, Sntb2, Exoc4, Stk35, Lipg, Rbm15, Atp13a4, Shisa7, Trp53inp2,
Ttf2, Nqo1, Fras1, Chd3, Tbc1d8, Pan2, Ssx2ip, Csn3, Scgb2b27, Sesn2, Cyp2b19, L3mbtl2, Nup133, Utp20, Slitrk4, Mrpl16, H4c14, Csad, Slc25a5, 2310057J18Rik, Aaas, Ccdc142, Pcdhgc3, Klhl13, Plp2rt,
Camkk2, Rbm19, Itga8, Nr1d1, Hlf, Lbx2, Pank1, GM9864, Caskin1, Akt1s1, Trim9, Srcin1, Wdr62, Fat1, Ide, Plppr4, Tut1, Npc1l1, Gm4204, Bmi1, Gm8257, Eif2d, Slc39a10, Trim37, Ttc27,
Akap12, Kcnj14, Heatr5b, Lzic, Stard4, Slc19a2, Gm12715, Ldhb, Pbxip1, Shisa8, Wnk4, Mob1b, Grwd1, Rab11b-ps2, Ppm1l, Rasef, Nectin3, Gm20662, Mthfd1, Rnf169, Bcl2l2, Exosc10, Aqp2, Ckap2, Twsg1,
Patl1, Dpysl3, Bbs1, Mme, Lrrc28, Pet117, Sac3d1, Aspdh, Lrrc4b, Spry4, Hey1, Phlda3, Faxc, Gbf1, Shmt1, Hcfc1, Kitl, Slc38a6, Zdhhc23, Fetub, Rasa3, Ercc5, Mybl1, Fbxw9

Down-regulated or lower (250):
Ppp2r2b Ifnar2 Glis2 Steap2 Hmga1 Pak6 Prom1 Gm8355 Efhc1 Gjb3 Grep1 Synpo Ptgs1 Slc27a1 Acsbg1 Hmga1b Slc30a1 Gpr31b Micu1 Tlr5 Jdp2 Cpne5 Vdr Gpc1 Creb3l1
Gm5559 Cd47 Zfp991 Wars1 Krt17 Vsir Tcaf2 Hacd4 D630039A03Rik Phldb2 Tmem86a Cdc42ep3 Dram1 Lgr6 Ltbp4 Osmr Mmp28 Arg2 Anpep Irf1 Lipa Tmem221 Ypel4 Prss27 Gpt2
Txnip Tle6 Fut1 Castor1 Cyp7b1 Pfkfb3 Mab21l4 Cfap69 Klk11 Adam8 Birc3 Eva1c Gpat3 Mboat1 Ptges Arc Rps27a-ps3 Selenow Id1 Slc52a3 Ifngr1 Fam20c Gch1 Cidea Acp3
Cimap1c Soat2 Fhl3 Cdyl2 Tekt5 Plcd1 Lrp1 Ajm1 Rab7b Zbtb7c Vill Stom Thnsl2 Acp7 Serpinb5 Cstdc2 Chct1 Pim1 Spns3 Prag1 Pla2g4f Marveld1 A530084C06RIK Zfp518a Plat
Anxa9 Cwh43 Map2 S100a14 Cerk Cftr Scube3 Celf4 Ephb2 Add2 Sqor Agtrap Armh1 Lgals7 Serpine1 Gamt Isg20 Armcx2 Pmepa1 Stoml1 Gprc5a Npas2 Sphk1 Has2 Foxq1
Nradd Prokr2 Rnd1 Cyp26b1 Msl3l2 Cenpb Psme2 Decr1 Prss23 Lpcat1 Arf4 Zfp879 Mt1 Chst1 Mgp Igf2bp1 Iqgap2 Upk2 Nat8f2 Ucp2 Mdfi Plekhn1 Cnnm4 Camk2b Pdgfrl
Mmp11 Tns4 Arhgef10 Dhrs3 Ndrg2 Ets2 Krt19 Cyth4 Gjb2 Met Foxl1 Krt42 Cpn1 Plau Cd40 Scara3 Rara Nedd9 Muc20 Lypd3 Col9a2 Qsox1 Slc28a3 Atp6v0a4 H6pd
Smim1 Ppp1r1b P4ha2 B3gnt3 Pdgfb Mycbpap Ccl5 Gm15899 Klk13 Tead2 Ephb6 Sel1l3 Dner Susd4 Tnfsf10 Nt5dc2 Ddah2 Fam107b Tpst2 Selenom Basp1 Hgfac Ramp1 Cebpa Epas1
Ntng2 Gja1 Tubb2a Ampd3 Lfng C9 Pck2 Rhoj Mall Pde2a Klk5 Glipr2 Krtcap3 Pltp Scx Gchfr Apbb1ip Zc2hc1a Tnfrsf1b Hpgd Nfe2l3 C2cd4b Ccdc88b Stk10 Tspan11
Mt2 Kif21b Rflnb Ccdc83 Plekhg5 Pdlim2 Krt15 Insyn1 Parp3 Gpsm3 Itpk1 Spaca9 Tpm2 Chst2 Padi1 AA986860 Rassf7 Map3k8 Slc36a2 Tmem229b Stx11 Ptp4a3 Muc1 Gpcpd1 Carhsp1
